# Idarubicin-1 mg/kg in Saline-Rat-Kidney-5d

Organism: Rattus norvegicus
Source: Enrichr library DrugMatrix
Set type: genes differentially expressed in rat or human cells and tissues after a compound
Resource: https://ntp.niehs.nih.gov/drugmatrix/

Up-regulated or higher (296):
Atp5po, Tjp1, Osgin1, Usp14, Pccb, Lrpap1, Ubl3, Cdc42, Ube2l3, Tmed2, Prlr, Ube2b, Myadm, Apcs, Fads1, Dusp7, Dexi, Etf1, Manba, Stmp1, Eif5, Atp5f1d, Glmp, Pnrc1, Kcna2,
Dio1, Emc10, Sec11a, Popdc2, Hnrnpm, Acsl4, Ndufs7, Tpm4, Chmp5, Slco1a8, Brd2, Cycs, Tubb5, Mgst1, Vdac2, Psat1, Klf9, Cx3cl1, Cidea, Maf, Tgm2, Rbbp7, Hadh, Degs1, Serp1,
Smtnl2, Col4a5, Igfbp3, Auh, Rdh16, Vdac3, Mpc1, Tcp1, Tff3, Rnf10, Plpp3, Lman1, Tes, Hao2, Id2, Fabp4, Plac8, Slc25a52, Rack1, Dcn, Nptxr, Calml4, Zeb1, Clp1, Slc25a4,
Rpl23, Sox18, Sod1, Aldh6a1, Slc7a9, Hipk1, Atp5f1c, Tmlhe, Bmal1, Wdfy1, Spp1, Abhd14b, Fasn, Abhd17c, Pkig, Atrnl1, Stard7, Crym, Pth2r, Aifm1, P4ha1, Arid2, Sumo3, Smagp, Sdhb,
Psmd11, Plat, Echs1, Gclc, Flna, Mrpl43, Anapc11, Mxd4, Tsc22d4, Rida, Ccdc47, Adora3, Ptprj, C13h1orf115, Tagln2, Col4a1, Acaa2, Cd48, Maf1, Isyna1, Fbln5, P4hb, Upb1, Glul, Podxl,
Ddx6, Banf1, Hmga2, Bgn, Tubb4b, Rarres2, Adipor2, Mrpl53, Akr1a1, Cavin3, Vegfa, Stx18, Atp6v1c1, Spp2, Syvn1, Creld2, Ugdh, Azi2, Plekha1, Cd63, Taldo1, Apoo, Manf, Itm2c, Tmem50a,
Dnajc9, Cfl1, Rps20, Esd, Ca3, Sert1, Ctsd, Lamp2, Uhrf2, Atp1b1, Grhpr, Dab2ip, Cdh1, Cth, Il6st, Rnf5, Fth1, Pmvk, Sdcbp, Wdr83os, Pcolce, Cipc, Pgap6, Csrp1, Cyp4a8,
Bckdhb, Hspa8, Smim14, Kti12, Marchf6, Rnasek, Map3k12, Btf3, Prc1, Rpl12, Gstt3, Ptgr2, Npm1, Adprs, Cxcl12, G0s2, Ednrb, Zfp36l1, Btbd1, Ing4, Bnip3l, Pts, Sfr1, Sf3b2, Csde1,
Pacsin2, Trappc1, Cacybp, Cxxc5, LOC120102456, Igfbp5, Ptpn11, Ak3, Nrep, Snw1, Rab29, Tagln, Tnc, Clcn1, Fhl1, Arl1, Ndufa3, Ube2j2, Dao, Plau, Col6a1, Col5a1, Tardbp, C17h6orf62-ps1, Mgp,
Ppm1b, Pcbp1, Arf4, Eln, Ucp1, Gsta2, Gpx3, Pah, Hmgn1, Tns1, Pdcd7, Atp5mc2, Grem1, Pacc1, Ddc, Cisd1, Sptbn1, Eps8, Pnpla2, Wbp2, Atp5mc3, Fahd1, Gars1, Glod5, Tsen34,
Pecr, Cyb5a, Tpm2, Mpnd, Fndc3b, Ssr2, Col6a3, Prdx2, Rpl39, Sod2, Vamp2, Hspa5, Mcee, Gnb1, Park7, Rpp14, Inpp5b, Ybx1, Stat3, Pgam1, Tspan3, Dst, Ndufb8, Hp1bp3, Spon1,
Dynll1, Rps11, Nedd4, Ywhah, Sdhd, Klk1b3, Atp1b3, Tceal9, Acsm2, Dennd5a, Dusp2, Lrp6, Ammecr1l, Dram2, Slc4a4, Slc3a1, Prdx1, Phb2, Gda, Sypl1, Sparc

Down-regulated or lower (304):
Haao, Tln2, Exosc4, Pabir1, Alad, Atp6ap2, Galnt11, Mif, Stx7, Anpep, Agpat1, Srrm2, Mgat4b, Fam107b, Hdac6, Rpl35a, Mtarc2, Pbld1, Dusp3, Plpbp, Oplah, Tmem147, Hspa4, Lamp1, Ovca2,
Lmcd1, Slc7a12, Rps6, Pgrmc1, Tmem252, Tst, Tmem250, Chtop, G3bp2, Txndc15, Gipc2, Rnf128, Rps10, Tpt1, Kdelr1, Thnsl2, Lypla2, Nr0b2, Slpi, Lyz2, Hif1a, Ppp1r1a, Ibsp, Use1, Zfc3h1,
PTHR1, Ola1, Psme1, Grpel1, Ldhb, Ddit4l, Dhrs11, Ndst2, Scnm1, Ap2m1, Ivns1abp, Dpp4, Ak4, Slc22a12, Nit1, Inmt, Vps51, Cops4, Gc, Rab11b, Ndfip1, Ces1c, Coprs, Bsg, Urod,
Mrpl16, Npc2, Msrb1, Creg1, Gucy1b2, Cox7a2l, Phpt1, Dpp7, LOC690109, Brox, Fbl, Psmc2, Macrod1, Arl8a, Pklr, Gclm, Slc38a3, Ndrg1, Espn, Isoc2b, Ccl6, Swi5, Slc6a18, Dohh, Mpst,
Tpcn1, Aif1, Palm2akap2, Pck1, Pgcka1, Rbis, Psmd12, Ptgds, Slc37a4, Slc22a5, Rps17, Tyrobp, Sccpdh, Immt, Slc6a8, Rps19, Dus1l, C1h11orf58, Gpm6a, Pttg1ip, Hspe1, Abcb10, Mrpl27, Cmtr1, Dhtkd1,
Yipf1, Rtl8a, Jade1, Pals1, F3, Krt7, Smad5, Eif4a1, Slc4a2, Rad23b, Dis3l, Ivd, Aspg, Paics, Uqcrc2, Glyr1, Prodh2, Rab11a, Khk, Nnt, Katnbl1, Mfn2, Apoc1, Acadl, Fcgr3a,
Mrps7, Ccng1, Rufy1, Mrps5, Pdk2, Agxt2, Amfr, Serf2, Cnpy3, Slc25a25, Xylb, Fkbp1a, Bri3, Mapk8ip1, Tmem223, Irak1, Ppp2cb, Slc22a2, Mettl3, Dcxr, Acads, Psmd13, Dgkg, Farsb, Timm8a1,
Umod, Dazap1, Snx6, Fahd2a, Ccni, Ndel1, Gadd45gip1, Ak2, Trappc13, Rrp7a, Ppfia4, Nubp1, Wdr12, Slc22a1, Acox1, Nit2, Atp5pb, RGD1564906, Pigu, Odc1, Cyp2e1, Cd74, Stard10, C5h1orf210, Defb1,
Acta2, Xpo7, RT1-Da, LOC302085, Acadm, Slc19a1, Vmp1, Ethe1, Snrpel1, Prss8, Ugp2, Ezr, Pgk1, Psmd6, Eif2s1, Selenbp1, Man2c1, Txndc12, Cdhr5, Nherf1, Enpep, Pyroxd2, Irf7, Cox18, Lage3,
Fbp1, Selenop, Ip6k1, Wsb2, Bdh2, Hnrnpk, Hp, Clk4, Cela1, Pmpca, Ccn2, Samm50, Ctsh, Psmb3, Perp, Cox7b, Nfe2l2, Uap1l1, Map4k3, Kiaa1191, Mrps16, Cubn, Rbp1, Rhoa, Myh9,
Atp6v1h, Pitpnb, Gal, Pfdn5, Vps29, Uqcrh, Gstp1, Fbxo9, Hprt1, Nudt4, Hrg, Rtcb, Arhgap27, Sephs2, Fxyd2, Apoe, Pet100, Babam2, Rhcg, Psmc1, Puf60, Srsf11, Gamt, Rab5if, Kmt5a,
Acss2, Cmbl, Ggh, Irf2bpl, Rpl32, Slco1a1, Slc2a5, Slc29a3, Egf, Ubqln1, Acaa1b, Pnp, Lrp2, Gsta3, Oxa1l, Chchd4, Alb, Rpl10, Etnk1, Ppp1cc, Atp5mf, Comt, Slc25a10, Ephx2, Crat,
Nme2, Txnip, Septin9, Eci3
